GSE176008 7 V 1 AZACITIDINE HUMAN
Homo sapiens, Enrichr library RummaGEO DrugPerturbations 2025

Study: GSE176008
Set type: genes differentially expressed after treatment with a drug or compound
Resource: https://rummageo.com/

Down-regulated or lower (15):
NONO, RBMX2, UXT, NKRF, C1GALT1C1L, MED12, MTMR1, EFNB1, ZMYM3, FGF1, RPL39, OR8H2, OR8B3, SYT8, SLC25A14
